CRCGN010_HEPG2_24H:J22
Homo sapiens, Harmonizome dataset Carcinogenome Chemical Perturbation Carcinogenicity Signatures

4-nitrosomorpholine 2.61 um perturbation at 24 h in HEPG2 (Carcinogenome)

Set type: small molecule perturbation
Association: gene-small molecule perturbation associations by differential expression of gene following small molecule perturbation
Measurement: gene expression by L1000 assay

Increased expression (21):
- STIMATE (STIM activating enhancer)
- MYLK (myosin light chain kinase)
- CHMP6 (charged multivesicular body protein 6)
- CXCL2 (C-X-C motif chemokine ligand 2)
- PPARG (peroxisome proliferator activated receptor gamma)
- GPER1 (G protein-coupled estrogen receptor 1)
- CASP2 (caspase 2)
- MLLT11 (MLLT11 transcription factor 7 cofactor)
- CXCR4 (C-X-C motif chemokine receptor 4)
- SFTPB (surfactant protein B)
- EVL (Enah/Vasp-like)
- CHN1 (chimerin 1)
- MEST (mesoderm specific transcript)
- P4HTM (prolyl 4-hydroxylase, transmembrane)
- DCUN1D4 (defective in cullin neddylation 1 domain containing 4)
- DYRK3 (dual specificity tyrosine phosphorylation regulated kinase 3)
- LCN2 (lipocalin 2)
- HOXA10 (homeobox A10)
- AGL (amylo-alpha-1,6-glucosidase and 4-alpha-glucanotransferase)
- NKAPD1 (NKAP domain containing 1)
- APP (amyloid beta precursor protein)

Decreased expression (24):
ST6GALNAC2 SLC25A13 PCNA CCNB1 C2CD5 ZNF586 CD320 VDAC1 MAP4K4 OXA1L UGDH KDM3A LAP3 PKIG RRP12 ITGB1BP1 ETNK1 ALDH1A1 CMAS ASAH1 ADRA2C PIK3C2G RBM15B GSTA1
